Organism: Mus musculus
Source: BioGRID ORCS
Library: mTKO (mouseTKO) (CRISPRn, knockout, Cas9)
Format: Pool, positive and negative selection
Genes scored: 19060
Analysis: DrugZ
Hit criterion: Score.2 (FDR) < 0.05
Study: Lawson KA (2020), PMID 32968282

Hits (116):
- Adar (adenosine deaminase, RNA-specific): Z-score -6.7
- Ptpn2 (protein tyrosine phosphatase, non-receptor type 2): Z-score -5.6
- Irf1 (interferon regulatory factor 1): Z-score -5.5
- Socs1 (suppressor of cytokine signaling 1): Z-score -5.33
- Cflar (CASP8 and FADD-like apoptosis regulator): Z-score -5.25
- Ilk (integrin linked kinase): Z-score -5.04
- Ube2n (ubiquitin-conjugating enzyme E2N): Z-score -4.9
- Serpinb9 (serine (or cysteine) peptidase inhibitor, clade B, member 9): Z-score -4.85
- Ist1 (IST1 factor associated with ESCRT-III): Z-score -4.79
- Itgb5 (integrin beta 5): Z-score -4.73
- Mex3a (mex3 RNA binding family member A): Z-score -4.6
- Chic2 (cysteine-rich hydrophobic domain 2): Z-score -4.5
- Slc4a10 (solute carrier family 4, sodium bicarbonate cotransporter-like, member 10): Z-score -4.38
- Rbck1 (RanBP-type and C3HC4-type zinc finger containing 1): Z-score -4.12
- Clec2m (C-type lectin domain family 2, member m): Z-score -4.12
- Ptar1 (protein prenyltransferase alpha subunit repeat containing 1): Z-score -4.11
- Pigs (phosphatidylinositol glycan anchor biosynthesis, class S): Z-score -4.09
- Ythdf2 (YTH N6-methyladenosine RNA binding protein 2): Z-score -4.09
- Imp3 (IMP3, U3 small nucleolar ribonucleoprotein): Z-score -4.07
- Atp23 (ATP23 metallopeptidase and ATP synthase assembly factor homolog): Z-score -4.06
- Pla2g4f (phospholipase A2, group IVF): Z-score -4.06
- Cnot12 (CCR4-NOT transcription complex subunit 12): Z-score -4.01
- Pmf1 (polyamine-modulated factor 1): Z-score -3.97
- Rhot1 (ras homolog family member T1): Z-score -3.9
- Zswim8 (zinc finger SWIM-type containing 8): Z-score -3.9
- Trim24 (tripartite motif-containing 24): Z-score -3.89
- Htra4 (HtrA serine peptidase 4): Z-score -3.88
- Man2b2 (mannosidase 2, alpha B2): Z-score -3.86
- Unc45a (unc-45 myosin chaperone A): Z-score -3.82
- Daxx (Fas death domain-associated protein): Z-score -3.79
- Itgbl1 (integrin, beta-like 1): Z-score 3.51
- Slc9d1 (solute carrier family 9 member D1): Z-score 3.52
- Fbxw8 (F-box and WD-40 domain protein 8): Z-score 3.54
- Or10ak16 (olfactory receptor family 10 subfamily AK member 16): Z-score 3.54
- Slc25a20 (solute carrier family 25 (mitochondrial carnitine/acylcarnitine translocase), member 20): Z-score 3.55
- Slc17a2 (solute carrier family 17 (sodium phosphate), member 2): Z-score 3.55
- Amd1 (S-adenosylmethionine decarboxylase 1): Z-score 3.55
- 2210408I21Rik (RIKEN cDNA 2210408I21 gene): Z-score 3.55
- Casp3 (caspase 3): Z-score 3.56
- RP23-198F11.3: Z-score 3.57
- Nek2 (NIMA (never in mitosis gene a)-related expressed kinase 2): Z-score 3.62
- Gpi1 (glucose-6-phosphate isomerase 1): Z-score 3.64
- Piwil4 (piwi-like RNA-mediated gene silencing 4): Z-score 3.66
- Cggbp1 (CGG triplet repeat binding protein 1): Z-score 3.67
- Ripk2 (receptor (TNFRSF)-interacting serine-threonine kinase 2): Z-score 3.67
- Orai2 (ORAI calcium release-activated calcium modulator 2): Z-score 3.72
- Vegfb (vascular endothelial growth factor B): Z-score 3.73
- Stat2 (signal transducer and activator of transcription 2): Z-score 3.73
- Ano8 (anoctamin 8): Z-score 3.74
- Cdt1 (chromatin licensing and DNA replication factor 1): Z-score 3.76
- Alox12e (arachidonate lipoxygenase, epidermal): Z-score 3.8
- Ms4a6c (membrane-spanning 4-domains, subfamily A, member 6C): Z-score 3.8
- Sgip1 (SH3-domain GRB2-like (endophilin) interacting protein 1): Z-score 3.81
- Or1m1 (olfactory receptor family 1 subfamily M member 1): Z-score 3.81
- Rcor1 (REST corepressor 1): Z-score 3.86
- Zfp287 (zinc finger protein 287): Z-score 3.87
- Mettl13 (methyltransferase 13, eEF1A lysine and N-terminal methyltransferase): Z-score 3.87
- Slc36a4 (solute carrier family 36 (proton/amino acid symporter), member 4): Z-score 3.91
- Desi1 (desumoylating isopeptidase 1): Z-score 3.92
- Rhot2 (ras homolog family member T2): Z-score 3.94
- Eif3h (eukaryotic translation initiation factor 3, subunit H): Z-score 3.96
- Slc7a6 (solute carrier family 7 (cationic amino acid transporter, y+ system), member 6): Z-score 3.98
- 4921511C20Rik (RIKEN cDNA 4921511C20 gene): Z-score 4
- Tcf23 (transcription factor 23): Z-score 4.03
- Keap1 (kelch-like ECH-associated protein 1): Z-score 4.05
- Pnpo (pyridoxine 5'-phosphate oxidase): Z-score 4.07
- Serpinf1 (serine (or cysteine) peptidase inhibitor, clade F, member 1): Z-score 4.08
- Kcnj9 (potassium inwardly-rectifying channel, subfamily J, member 9): Z-score 4.09
- Sdc4 (syndecan 4): Z-score 4.12
- Wwp1 (WW domain containing E3 ubiquitin protein ligase 1): Z-score 4.17
- 9230106D20Rik: Z-score 4.21
- Ddr1 (discoidin domain receptor family, member 1): Z-score 4.22
- Ensa (endosulfine alpha): Z-score 4.25
- Hmgcs2 (3-hydroxy-3-methylglutaryl-Coenzyme A synthase 2): Z-score 4.25
- Tex16 (testis expressed gene 16): Z-score 4.26
- Usp7 (ubiquitin specific peptidase 7): Z-score 4.27
- Pxylp1 (2-phosphoxylose phosphatase 1): Z-score 4.27
- A530016L24Rik (RIKEN cDNA A530016L24 gene): Z-score 4.33
- Ugt2a2 (UDP glucuronosyltransferase 2 family, polypeptide A2): Z-score 4.38
- Slc35f5 (solute carrier family 35, member F5): Z-score 4.38
- Hyls1 (HYLS1, centriolar and ciliogenesis associated): Z-score 4.42
- Cenpp (centromere protein P): Z-score 4.43
- Sema6b (sema domain, transmembrane domain (TM), and cytoplasmic domain, (semaphorin) 6B): Z-score 4.43
- Pi4kb (phosphatidylinositol 4-kinase beta): Z-score 4.46
- Psd3 (pleckstrin and Sec7 domain containing 3): Z-score 4.47
- Mcm9 (minichromosome maintenance 9 homologous recombination repair factor): Z-score 4.58
- Nfkbib (nuclear factor of kappa light polypeptide gene enhancer in B cells inhibitor, beta): Z-score 4.75
- Ndufa13 (NADH:ubiquinone oxidoreductase subunit A13): Z-score 4.79
- Selenov (selenoprotein V): Z-score 4.86
- Sdr16c5 (short chain dehydrogenase/reductase family 16C, member 5): Z-score 4.88
- Or51ai2 (olfactory receptor family 51 subfamily AI member 2): Z-score 5.15
- Styxl1 (serine/threonine/tyrosine interacting-like 1): Z-score 5.17
- Nat8f4 (N-acetyltransferase 8 (GCN5-related) family member 4): Z-score 5.18
- Zfp655 (zinc finger protein 655): Z-score 5.18
- Phip (pleckstrin homology domain interacting protein): Z-score 5.4
- Acy1 (aminoacylase 1): Z-score 5.45
- Or8w1 (olfactory receptor family 8 subfamily U member 1): Z-score 5.52
- Atp10a (ATPase, class V, type 10A): Z-score 5.56
- Whrn (whirlin): Z-score 5.68
- Enox1 (ecto-NOX disulfide-thiol exchanger 1): Z-score 5.71
- Ctso (cathepsin O): Z-score 5.89
- Tapbp (TAP binding protein): Z-score 5.97
- Gps1 (G protein pathway suppressor 1): Z-score 5.99
- Usp5 (ubiquitin specific peptidase 5 (isopeptidase T)): Z-score 6.6
- Zfyve21 (zinc finger, FYVE domain containing 21): Z-score 7.01
- Myf6 (myogenic factor 6): Z-score 7.75
- B2m (beta-2 microglobulin): Z-score 8.85
- Or1j15 (olfactory receptor family 1 subfamily J member 15): Z-score 9.07
- H2-K1 (histocompatibility 2, K1, K region): Z-score 11.6
- Tap1 (transporter 1, ATP-binding cassette, sub-family B (MDR/TAP)): Z-score 12.2
- Tap2 (transporter 2, ATP-binding cassette, sub-family B (MDR/TAP)): Z-score 12.3
- Jak2 (Janus kinase 2): Z-score 16.7
- Stat1 (signal transducer and activator of transcription 1): Z-score 22.6
- Ifngr2 (interferon gamma receptor 2): Z-score 24
- Ifngr1 (interferon gamma receptor 1): Z-score 26.6
- Jak1 (Janus kinase 1): Z-score 28.3

Screen: Increased or decreased cancer cell sensitivity to activated cytotoxic T lymphocytes in B16-MO4, cytotoxic T lymphocytes (CTLs)
Genes with a positive z-score confer resistance to cytotoxic T lymphocytes upon KO. Genes with a negative score confer sensitivity to cytotoxic T lymphocytes upon KO.
Cells: B16-MO4 (Melanoma Cell Line)
Setup: T cell exposure, 17 Days, cytotoxic T lymphocytes (CTLs)
Phenotype: cell proliferation
